azapropazone
Homo sapiens, Harmonizome dataset LINCS L1000 CMAP Chemical Perturbation Consensus Signatures

Set type: small molecule perturbation
Association: gene-small molecule associations by differential expression of gene following small molecule perturbation
Measurement: gene expression by L1000 assay

Increased expression (4):
UBQLN2, SKP1, AK5, HHAT

Decreased expression (10):
MT1X RBM34 RCVRN FOXB1 LRRC3 CATSPERG SLC2A5 SOX21 CANT1 CCDC70
